CPC005 A549 6H-helveticoside-10.0
Homo sapiens, Enrichr library LINCS L1000 Chem Pert

Set type: genes differentially expressed after treatment with a drug or compound
Resource: https://clue.io/

Up-regulated or higher (140):
- NEU2 (neuraminidase 2)
- XBP1 (X-box binding protein 1)
- CA4 (carbonic anhydrase 4)
- SMYD3 (SET and MYND domain containing 3)
- ALOX5AP (arachidonate 5-lipoxygenase activating protein)
- AP2S1 (adaptor related protein complex 2 subunit sigma 1)
- LYPLA1 (lysophospholipase 1)
- FBXW10B (F-box and WD repeat domain containing 10B)
- ADCYAP1 (adenylate cyclase activating polypeptide 1)
- ST6GAL1 (ST6 beta-galactoside alpha-2,6-sialyltransferase 1)
- SLC5A6 (solute carrier family 5 member 6)
- TNFAIP8 (TNF alpha induced protein 8)
- EN1 (engrailed homeobox 1)
- HAVCR1 (hepatitis A virus cellular receptor 1)
- NPC1 (NPC intracellular cholesterol transporter 1)
- ARRB2 (arrestin beta 2)
- RBPMS (RNA binding protein, mRNA processing factor)
- ARHGAP33 (Rho GTPase activating protein 33)
- CTRL (chymotrypsin like)
- CSNK2A1 (casein kinase 2 alpha 1)
- TBC1D1 (TBC1 domain family member 1)
- ABCB6 (ATP binding cassette subfamily B member 6 (LAN blood group))
- NRSN2 (neurensin 2)
- CCDC59 (coiled-coil domain containing 59)
- ATP1A1 (ATPase Na+/K+ transporting subunit alpha 1)
- TNFRSF11B (TNF receptor superfamily member 11b)
- CAPN10 (calpain 10)
- CCR9 (C-C motif chemokine receptor 9)
- HOMER2 (homer scaffold protein 2)
- GABRB3 (gamma-aminobutyric acid type A receptor subunit beta3)
- AMDHD2 (amidohydrolase domain containing 2)
- CCKAR (cholecystokinin A receptor)
- HDC (histidine decarboxylase)
- CFH (complement factor H)
- HBB (hemoglobin subunit beta)
- RAD50 (RAD50 double strand break repair protein)
- PAX4 (paired box 4)
- PRKAG2 (protein kinase AMP-activated non-catalytic subunit gamma 2)
- CCDC30 (coiled-coil domain containing 30)
- AURKA (aurora kinase A)
- MAP4K5 (mitogen-activated protein kinase kinase kinase kinase 5)
- GTSE1 (G2 and S-phase expressed 1)
- ABI2 (abl interactor 2)
- TANC2 (tetratricopeptide repeat, ankyrin repeat and coiled-coil containing 2)
- CNOT2 (CCR4-NOT transcription complex subunit 2)
- ARHGAP28 (Rho GTPase activating protein 28)
- KIF5C (kinesin family member 5C)
- PPIL2 (peptidylprolyl isomerase like 2)
- EZH2 (enhancer of zeste 2 polycomb repressive complex 2 subunit)
- CPA2 (carboxypeptidase A2)
- CPD (carboxypeptidase D)
- PHKB (phosphorylase kinase regulatory subunit beta)
- HDAC6 (histone deacetylase 6)
- TLR5 (toll like receptor 5)
- CRBN (cereblon)
- ARHGAP22 (Rho GTPase activating protein 22)
- CCND2 (cyclin D2)
- LIMCH1 (LIM and calponin homology domains 1)
- TRIM13 (tripartite motif containing 13)
- EI24 (EI24 autophagy associated transmembrane protein)
- CHD8 (chromodomain helicase DNA binding protein 8)
- ABCA5 (ATP binding cassette subfamily A member 5)
- ATP2B1 (ATPase plasma membrane Ca2+ transporting 1)
- PPP1CA (protein phosphatase 1 catalytic subunit alpha)
- ALG8 (ALG8 alpha-1,3-glucosyltransferase)
- BTF3 (basic transcription factor 3)
- NRF1 (nuclear respiratory factor 1)
- NOS3 (nitric oxide synthase 3)
- NQO2 (N-ribosyldihydronicotinamide:quinone dehydrogenase 2)
- NOP14-AS1 (NOP14 antisense RNA 1)
- TCF21 (transcription factor 21)
- AASS (aminoadipate-semialdehyde synthase)
- SH3BP5 (SH3 domain binding protein 5)
- UBE2C (ubiquitin conjugating enzyme E2 C)
- NRXN2 (neurexin 2)
- ARHGAP25 (Rho GTPase activating protein 25)
- PGRMC1 (progesterone receptor membrane component 1)
- FAM149B1 (family with sequence similarity 149 member B1)
- LOXL2 (lysyl oxidase like 2)
- CLDN7 (claudin 7)
- ODR4 (odr-4 GPCR localization factor homolog)
- NOTCH1 (notch receptor 1)
- ANO10 (anoctamin 10)
- XPNPEP2 (X-prolyl aminopeptidase 2)
- FGF5 (fibroblast growth factor 5)
- CSN1S1 (casein alpha s1)
- BMP3 (bone morphogenetic protein 3)
- PRCP (prolylcarboxypeptidase)
- UTP14A (UTP14A small subunit processome component)
- ARHGAP19 (Rho GTPase activating protein 19)
- HNRNPA3 (heterogeneous nuclear ribonucleoprotein A3)
- HTT (huntingtin)
- EMC7 (ER membrane protein complex subunit 7)
- CEP72 (centrosomal protein 72)
- NUSAP1 (nucleolar and spindle associated protein 1)
- ALDH3A1 (aldehyde dehydrogenase 3 family member A1)
- CCDC6 (coiled-coil domain containing 6)
- ATP5F1D (ATP synthase F1 subunit delta)
- ASIC2 (acid sensing ion channel subunit 2)
- CACNG5 (calcium voltage-gated channel auxiliary subunit gamma 5)
- ABCC6 (ATP binding cassette subfamily C member 6)
- PPP2R5C (protein phosphatase 2 regulatory subunit B'gamma)
- COX7C (cytochrome c oxidase subunit 7C)
- IKBKE (inhibitor of nuclear factor kappa B kinase subunit epsilon)
- CACNG4 (calcium voltage-gated channel auxiliary subunit gamma 4)
- CARMIL1 (capping protein regulator and myosin 1 linker 1)
- BDH2 (3-hydroxybutyrate dehydrogenase 2)
- JPT2 (Jupiter microtubule associated homolog 2)
- ABCF2 (ATP binding cassette subfamily F member 2)
- PAIP1 (poly(A) binding protein interacting protein 1)
- HNF4G (hepatocyte nuclear factor 4 gamma)
- NAXD (NAD(P)HX dehydratase)
- BCR (BCR activator of RhoGEF and GTPase)
- NABP1 (nucleic acid binding protein 1)
- ZXDB (zinc finger X-linked duplicated B)
- CHP2 (calcineurin like EF-hand protein 2)
- ITPKC (inositol-trisphosphate 3-kinase C)
- STK38 (serine/threonine kinase 38)
- DDX28 (DEAD-box helicase 28)
- CHD7 (chromodomain helicase DNA binding protein 7)
- CENPS (centromere protein S)
- CA14 (carbonic anhydrase 14)
- DPM2 (dolichyl-phosphate mannosyltransferase subunit 2, regulatory)
- COL10A1 (collagen type X alpha 1 chain)
- BAP1 (BRCA1 associated deubiquitinase 1)
- OR2B2 (olfactory receptor family 2 subfamily B member 2)
- KDM4B (lysine demethylase 4B)
- ATP11A (ATPase phospholipid transporting 11A)
- C2orf72 (chromosome 2 open reading frame 72)
- PLCE1 (phospholipase C epsilon 1)
- TAF1A (TATA-box binding protein associated factor, RNA polymerase I subunit A)
- EIF1AX (eukaryotic translation initiation factor 1A X-linked)
- GJD2 (gap junction protein delta 2)
- ATP2B3 (ATPase plasma membrane Ca2+ transporting 3)
- ACTN1 (actinin alpha 1)
- C11orf71 (chromosome 11 open reading frame 71)
- FOXF1 (forkhead box F1)
- CEP76 (centrosomal protein 76)
- PDE4DIP (phosphodiesterase 4D interacting protein)
- NPY (neuropeptide Y)

Down-regulated or lower (83):
- PPP1R7 (protein phosphatase 1 regulatory subunit 7)
- BBS7 (Bardet-Biedl syndrome 7)
- PPOX (protoporphyrinogen oxidase)
- DDR1 (discoidin domain receptor tyrosine kinase 1)
- BBIP1 (BBSome interacting protein 1)
- PTK2B (protein tyrosine kinase 2 beta)
- ICAM3 (intercellular adhesion molecule 3)
- COL18A1 (collagen type XVIII alpha 1 chain)
- AKR1C1 (aldo-keto reductase family 1 member C1)
- GZMK (granzyme K)
- HSPH1 (heat shock protein family H (Hsp110) member 1)
- FABP6 (fatty acid binding protein 6)
- DHRS2 (dehydrogenase/reductase 2)
- FAP (fibroblast activation protein alpha)
- SPTAN1 (spectrin alpha, non-erythrocytic 1)
- IL1B (interleukin 1 beta)
- H2BC8 (H2B clustered histone 8)
- CPNE6 (copine 6)
- SUGCT (succinyl-CoA:glutarate-CoA transferase)
- ASB4 (ankyrin repeat and SOCS box containing 4)
- LYRM1 (LYR motif containing 1)
- CENPC (centromere protein C)
- CFLAR (CASP8 and FADD like apoptosis regulator)
- ABHD2 (abhydrolase domain containing 2, acylglycerol lipase)
- LST1 (leukocyte specific transcript 1)
- SZRD1 (SUZ RNA binding domain containing 1)
- MISP (mitotic spindle positioning)
- JHY (junctional cadherin complex regulator)
- RFC2 (replication factor C subunit 2)
- PCM1 (pericentriolar material 1)
- C19orf53 (chromosome 19 open reading frame 53)
- PAK6 (p21 (RAC1) activated kinase 6)
- ACOT7 (acyl-CoA thioesterase 7)
- B4GALT1 (beta-1,4-galactosyltransferase 1)
- DNASE1L1 (deoxyribonuclease 1 like 1)
- DNAH3 (dynein axonemal heavy chain 3)
- CRTC3 (CREB regulated transcription coactivator 3)
- C3 (complement C3)
- BMAL1 (basic helix-loop-helix ARNT like 1)
- TRIB3 (tribbles pseudokinase 3)
- AP1M2 (adaptor related protein complex 1 subunit mu 2)
- FAM120A (family with sequence similarity 120 member A)
- AMZ2 (archaelysin family metallopeptidase 2)
- CRY2 (cryptochrome circadian regulator 2)
- BSPRY (B-box and SPRY domain containing)
- BAG5 (BAG cochaperone 5)
- DCAF16 (DDB1 and CUL4 associated factor 16)
- FOXO4 (forkhead box O4)
- CDC40 (cell division cycle 40)
- C2 (complement C2)
- DMAC2 (distal membrane arm assembly component 2)
- DOCK6 (dedicator of cytokinesis 6)
- EML3 (EMAP like 3)
- TOX4 (TOX high mobility group box family member 4)
- EGFR (epidermal growth factor receptor)
- PPP1R17 (protein phosphatase 1 regulatory subunit 17)
- CDC45 (cell division cycle 45)
- MEAK7 (MTOR associated protein MEAK7)
- NRAS (NRAS proto-oncogene, GTPase)
- ZNF586 (zinc finger protein 586)
- ABCC3 (ATP binding cassette subfamily C member 3)
- ADAMTS8 (ADAM metallopeptidase with thrombospondin type 1 motif 8)
- DDX28 (DEAD-box helicase 28)
- AMT (aminomethyltransferase)
- DTNA (dystrobrevin alpha)
- CSNK1A1 (casein kinase 1 alpha 1)
- GART (phosphoribosylglycinamide formyltransferase, phosphoribosylglycinamide synthetase, phosphoribosylaminoimidazole synthetase)
- CACNB2 (calcium voltage-gated channel auxiliary subunit beta 2)
- ATRAID (all-trans retinoic acid induced differentiation factor)
- CTRB2 (chymotrypsinogen B2)
- CRYBB1 (crystallin beta B1)
- RECK (reversion inducing cysteine rich protein with kazal motifs)
- ARPC2 (actin related protein 2/3 complex subunit 2)
- RNPS1 (RNA binding protein with serine rich domain 1)
- MELK (maternal embryonic leucine zipper kinase)
- CD47 (CD47 molecule)
- WASHC4 (WASH complex subunit 4)
- PCLAF (PCNA clamp associated factor)
- SLC19A4P (solute carrier family 19 member 4, pseudogene)
- HFE (homeostatic iron regulator)
- GNRHR (gonadotropin releasing hormone receptor)
- IGHM (immunoglobulin heavy constant mu)
- KXD1 (KxDL motif containing 1)
